# FOSL1 KO MOUSE GSE43695 CREEDSID GENE 430

Organism: Mus musculus
Source: Enrichr library TF Perturbations Followed by Expression
Set type: genes differentially expressed after knockdown, knockout, mutation or overexpression of the named gene
Resource: http://www.ncbi.nlm.nih.gov/geo/

Up-regulated or higher (297):
Enpp2 Slc39a4 Cd2 Retn Lypd2 Ccr6 Mustn1 Klrk1 Adam28 Tmc5 Septin1 Stap1 Cyp7b1 Clec9a Atp6v0e2 Cyfip2 Bhlha15 Gatm Ccr9 Ltb Cnot8 Serpina9 Meig1 Steap4 Prxl2a
COX8BP Lck Cr2 Timd4 Fcrla Fcrl1 Cd22 Lax1 Angptl7 Isg15 Pdcd4 Ms4a1 Agr2 Napb Myl4 Slc23a1 Igkc Tlr9 Hlf Efhb Klk13 Gata3 Aif1 Ecm2 Myl1 Jchain
Vsnl1 Hamp Dnah8 Ocel1 Ccdc33 Dapl1 Ciart Sord Reg3g Bpifb1 Tent5c Fbxl13 Adipoq FAM183BP Ighg3 Itk Tc2n Chad Glycam1 Snrpf CLCA4 Xkrx Slc28a3 Hey2 Cecr2
Irf4 Cd79b Tnnt2 Fbp2 Dnal1 Cxcr6 Itih4 Mlip Slc14a1 Muc5ac Klhl4 Abi3bp Sfrp2 Cidec B3galt2 Ciita Mcoln2 Traf1 Mir490 Mzb1 Slamf8 Cntfr Tnfrsf13c Icos P2ry10
Ociad2 Bmp4 Igkj1 Snord37 Tnfrsf4 Bdkrb1 Plekha6 Elovl6 Mmrn1 Cd19 Npy1r Mir215 Sorbs2 Nppa Dnah6 Fcmr Apod Tff2 Pou2af1 Scgb3a1 Dnai3 Slamf6 Il4i1 Xcr1 Hs6st3
Muc5b Fhdc1 Naaladl2 SULT1D1P Tnfrsf17 Mmp12 Ckmt2 Ebf1 Kcnj13 Il7r Wfdc12 Slamf1 Alas2 Per3 B3gnt5 Myh6 Ly86 C6 Bank1 Ncr1 Ppil6 Stxbp4 Cd5 Ap1s3 Inpp4b
Tmem232 Snca GIMAP3P Ifi44 Eno3 Btla Mir568 Grap2 Orm2 Cxcl9 Pigr Map4k1 Gimap7 Ly6d Dmkn Ifi44l Tex26 Scimp Sh2d2a Chrdl1 Ppargc1a Pianp Mcub Cyp2e1 Gbp6
Acss1 Tnip3 Pln Il2rb Pdcd1lg2 Alkal1 Adgrg5 Aoc1 Polr3g Gal3st2 Krt5 Slc15a1 Ccl19 Cd28 Gabrp Lum Ighm Cd3e Saa4 Bbox1 Ccr8 Rcan2 CMAHP Snord53 Cd226
Myb Ccl11 Eno2 Cerkl Pax5 Cxcr5 Gfra2 Pof1b Eaf2 Actn2 Slc25a19 Lgr6 Ccl22 Traf3ip3 Il33 Bckdhb Gpr33 Slpi Spib Derl3 Cd96 Gp2 Bpifa1 Scgb3a2 Edil3
Cd55 Icosl Blnk Myl7 Aim2 Ctla4 Tigit Septin3 Kcnj3 Tespa1 Cfap61 Stat4 Cd72 Mef2c Cpn1 Rasgrp1 Smpx Shcbp1 Haus2 Gpr174 Dcn Cd27 Dbp Il1a Il2ra
Vpreb3 Kmo Slain1 Grem2 Itgae Cd69 Klrg1 Ikzf3 Haao Cd3g Slc5a8 Themis Ap5m1 Grp Muc20 Baiap2l1 Pla2g2d Nkg7 Gbp4 Gzmb Ccr4 Tnni3 Cytl1 Il12rb2 Rsph4a
Ltf Lat Bbof1 Adck1 Gpr171 Cox7a1 Klk1 Fam3d Gcsam Aspn CLCA3P Havcr1 Cd4 Ccdc85a Dnase1l3 Cfd Mx2 Ccl8 St8sia4 Cd79a Mb

Down-regulated or lower (134):
A2m, Ackr3, Acod1, Acta2, Adam12, Adamts12, Adamts4, Adamts1, Adamtsl2, Adm, Akap12, Alox12, Apoc2, Apoc4, Apold1, Arg1, Asprv1, B3gnt3, Capns2, Ccbe1, Cd109, Cd300lf, Cd33, Cemip, Chchd2l2,
Clec4d, Col1a1, Col5a3, Col6a3, Crispld2, Csf3r, Ctse, Cxcl2, Cxcl3, Cxcr2, Dgkg, Dusp1, Ecm1, Eln, Emilin2, Epha3, Ereg, F13a1, Fabp7, Fas, Fbln2, Fmod, Fn1, Fos, Fosb,
Fosl1, Fst, Ftcd, Gjb3, Gpnmb, Grin2a, Hal, Hapln1, Has2, Hdc, Hmox1, Htr2a, Ifnl3, Il1r2, Il36g, Inhba, Inhbb, Itga5, Itgam, Itpripl2, Kcnj14, Lcn8, Lilra6, Lpl, Map3k6,
Meox2, Mgp, Mir223, Mmp8, Mmp9, Mxd1, Myo7a, Myog, Nfe2, Nfil3, Nherf4, Nrep, Nrg3, Pappa, Pdk4, Peg3, Peli2, Plat, Plin2, Ppbp, Ppp1r3e, Pttg1, Rab6b, Rdh12, Reg3a,
Rflnb, Cck, Rras2, Rrs1, Rspo3, S100a8, S100a9, S100g, S1pr3, Samd4, Scrg1, Serpinb2, Serpine1, Serpinh1, Slc11a1, Slc27a6, Slc6a2, Snora73b, Sox11, Spatc1, Spon2, Sprr1a, Sumf2, Tarm1, Tinagl1,
Tm4sf4, Tnc, Tnfsf14, Trem1, Trem2, Tubb1, Vcan, Vwf, Wnt2

Study: GSE43695
